Organism: Homo sapiens
Source: Enrichr library LINCS L1000 Chem Pert
Set type: genes differentially expressed after treatment with a drug or compound
Resource: https://clue.io/

Up-regulated or higher (85):
- ABCA4 (ATP binding cassette subfamily A member 4)
- ABCA5 (ATP binding cassette subfamily A member 5)
- ACACA (acetyl-CoA carboxylase alpha)
- ADCY2 (adenylate cyclase 2)
- ADH5 (alcohol dehydrogenase 5 (class III), chi polypeptide)
- AKR1B1 (aldo-keto reductase family 1 member B)
- ALX3 (ALX homeobox 3)
- ANP32E (acidic nuclear phosphoprotein 32 family member E)
- AP2S1 (adaptor related protein complex 2 subunit sigma 1)
- ARIH1 (ariadne RBR E3 ubiquitin protein ligase 1)
- ASMTL (acetylserotonin O-methyltransferase like)
- ASRGL1 (asparaginase and isoaspartyl peptidase 1)
- ATP11A (ATPase phospholipid transporting 11A)
- ATP2B3 (ATPase plasma membrane Ca2+ transporting 3)
- BHLHE40 (basic helix-loop-helix family member e40)
- C2CD5 (C2 calcium dependent domain containing 5)
- C5 (complement C5)
- CA4 (carbonic anhydrase 4)
- CACNG4 (calcium voltage-gated channel auxiliary subunit gamma 4)
- CACNG5 (calcium voltage-gated channel auxiliary subunit gamma 5)
- CCDC25 (coiled-coil domain containing 25)
- CCR9 (C-C motif chemokine receptor 9)
- CD28 (CD28 molecule)
- CDC14A (cell division cycle 14A)
- CDC40 (cell division cycle 40)
- CDHR1 (cadherin related family member 1)
- CEP72 (centrosomal protein 72)
- CEP76 (centrosomal protein 76)
- CETN1 (centrin 1)
- CFLAR (CASP8 and FADD like apoptosis regulator)
- CLN8 (CLN8 transmembrane ER and ERGIC protein)
- CLPP (caseinolytic mitochondrial matrix peptidase proteolytic subunit)
- CPD (carboxypeptidase D)
- CTF1 (cardiotrophin 1)
- CUL9 (cullin 9)
- CYP3A43 (cytochrome P450 family 3 subfamily A member 43)
- DICER1 (dicer 1, ribonuclease III)
- DKK3 (dickkopf Wnt signaling pathway inhibitor 3)
- DLEC1 (DLEC1 cilia and flagella associated protein)
- DVL1 (dishevelled segment polarity protein 1)
- ERG (ETS transcription factor ERG)
- ERLIN1 (ER lipid raft associated 1)
- EZH2 (enhancer of zeste 2 polycomb repressive complex 2 subunit)
- GPX3 (glutathione peroxidase 3)
- GRM7 (glutamate metabotropic receptor 7)
- GRN (granulin precursor)
- HDAC6 (histone deacetylase 6)
- HSD17B11 (hydroxysteroid 17-beta dehydrogenase 11)
- HSP90B1 (heat shock protein 90 beta family member 1)
- HSPH1 (heat shock protein family H (Hsp110) member 1)
- ICA1 (islet cell autoantigen 1)
- IGHM (immunoglobulin heavy constant mu)
- JPT2 (Jupiter microtubule associated homolog 2)
- KIF15 (kinesin family member 15)
- KIF5C (kinesin family member 5C)
- MAP4K5 (mitogen-activated protein kinase kinase kinase kinase 5)
- MELK (maternal embryonic leucine zipper kinase)
- MNAT1 (MNAT1 component of CDK activating kinase)
- NFIB (nuclear factor I B)
- NREP (neuronal regeneration related protein)
- NUDT21 (nudix hydrolase 21)
- PAX4 (paired box 4)
- PAX8 (paired box 8)
- PHGDH (phosphoglycerate dehydrogenase)
- PNOC (prepronociceptin)
- RAP1GAP (RAP1 GTPase activating protein)
- RBM15B (RNA binding motif protein 15B)
- RBPMS (RNA binding protein, mRNA processing factor)
- RGS2 (regulator of G protein signaling 2)
- SLC14A2 (solute carrier family 14 member 2)
- SMNDC1 (survival motor neuron domain containing 1)
- TCERG1 (transcription elongation regulator 1)
- TLCD3A (TLC domain containing 3A)
- TSKU (tsukushi, small leucine rich proteoglycan)
- UBE2C (ubiquitin conjugating enzyme E2 C)
- URI1 (URI1 prefoldin like chaperone)
- WASHC3 (WASH complex subunit 3)
- ZNF93 (zinc finger protein 93)
- ZNHIT1 (zinc finger HIT-type containing 1)
- ZNHIT2 (zinc finger HIT-type containing 2)
- ZNHIT6 (zinc finger HIT-type containing 6)
- ZP2 (zona pellucida glycoprotein 2)
- ZPBP (zona pellucida binding protein)
- ZRSR2 (zinc finger CCCH-type, RNA binding motif and serine/arginine rich 2)
- ZSCAN12 (zinc finger and SCAN domain containing 12)

Down-regulated or lower (47):
- ABI2 (abl interactor 2)
- ACOX1 (acyl-CoA oxidase 1)
- ADA (adenosine deaminase)
- ADCK2 (aarF domain containing kinase 2)
- ADRA1A (adrenoceptor alpha 1A)
- AICDA (activation induced cytidine deaminase)
- AKR7A2 (aldo-keto reductase family 7 member A2)
- AKTIP (AKT interacting protein)
- AMDHD2 (amidohydrolase domain containing 2)
- ANAPC5 (anaphase promoting complex subunit 5)
- APOOL (apolipoprotein O like)
- ASGR1 (asialoglycoprotein receptor 1)
- ASS1 (argininosuccinate synthase 1)
- ATP5MJ (ATP synthase membrane subunit j)
- AZGP1 (alpha-2-glycoprotein 1, zinc-binding)
- BABAM2 (BRISC and BRCA1 A complex member 2)
- BBS4 (Bardet-Biedl syndrome 4)
- BIN3-IT1 (BIN3 intronic transcript 1)
- BTF3 (basic transcription factor 3)
- CDC16 (cell division cycle 16)
- COMT (catechol-O-methyltransferase)
- CRYZ (crystallin zeta)
- DDX27 (DEAD-box helicase 27)
- DDX3X (DEAD-box helicase 3 X-linked)
- DGCR8 (DGCR8 microprocessor complex subunit)
- EED (embryonic ectoderm development)
- ETV5 (ETS variant transcription factor 5)
- GAL (galanin and GMAP prepropeptide)
- GTF2E2 (general transcription factor IIE subunit 2)
- GYG2 (glycogenin 2)
- IL16 (interleukin 16)
- INVS (inversin)
- KRT31 (keratin 31)
- LILRB3 (leukocyte immunoglobulin like receptor B3)
- LSR (lipolysis stimulated lipoprotein receptor)
- MAPKAPK2 (MAPK activated protein kinase 2)
- NUS1P3 (NUS1 pseudogene 3)
- RECK (reversion inducing cysteine rich protein with kazal motifs)
- RNF34 (ring finger protein 34)
- SPAG7 (sperm associated antigen 7)
- TMEM259 (transmembrane protein 259)
- TP53BP1 (tumor protein p53 binding protein 1)
- TUBB6 (tubulin beta 6 class V)
- TWF2 (twinfilin actin binding protein 2)
- ULK2 (unc-51 like autophagy activating kinase 2)
- ZNF821 (zinc finger protein 821)
- ZNF83 (zinc finger protein 83)

Gene set: CPC006 HA1E 6H-pnu 74654-80.0
